# PGP

Organism: Homo sapiens
Source: CM4AI KOLF21J CRISPRi Gene Perturbation Atlas, Harmonizome

Up-regulated genes (230):
CNNM4, OSTN, TMC2, SLC6A18, GUCY1A1, FMOD, HPGDS, TGFB2, TLK1, FCAR, DDN, TLX3, PRSS55, KIF4B, NCF4, LHX2, CFAP97D2, CRYBA1, AHDC1, ATOH1, TDRD10, ADGRL3, WFDC8, NTRK1, CLEC20A,
PRH2, FRK, STEEP1, TWIST1, GIMAP2, SPINT3, OR52H1, DIPK1C, NDRG1, SAA2, ARL13A, MERTK, ADGRG1, ZNF670, LRP5, IGFL2, SERPINB2, NPIPA8, CALCR, GPR62, PCDHB12, PTPN20, SDR16C5, PRR15L, OR7D2,
MC5R, PCDHGB5, GOLGA8N, SERPINA10, TMEM59L, KCNN4, MYL2, PTGER3, GAD2, ARHGEF1, FRMPD1, CTSS, IL22RA1, DNAH8, DAPK3, H2BW1, ERAP2, PLET1, CREB5, SLC26A4, CHRDL2, PAQR7, EBF3, DHRS9, DDI1,
GPR22, RSPH10B, MOV10L1, MTERF1, C6orf118, AMN, SPATA31G1, PRF1, SLC25A34, PMAIP1, BHLHA15, KIAA1191, LRRC15, RUFY4, ADH1B, PLA2G5, C20orf144, RAD9B, DGCR6, GPR132, MIB1, SOX30, ZC3H11B, GSTT2B, TOPAZ1,
GPRC5B, TET3, PCDHGB4, HK3, DRD2, TERB1, GREM1, DSG1, AMHR2, PEX39, SLC17A8, PAG1, PNMA6F, FOXD1, MMP24, EXOC1L, SLC35G2, CSTA, IDI2, C14orf180, RFPL3, CPSF7, IL12A, WNT10B, MPIG6B,
PDILT, SYNDIG1, DNASE2B, TLDC2, PNPLA1, NR1I3, COL17A1, IL17D, GLUD2, SLC10A5, OR52N5, POU3F2, ACKR1, AKR1B15, CATSPER4, ATRAID, PNLIPRP2, SORCS2, DNAAF6, SERPINA12, CRH, SBSN, DNAH2, CCDC42, ZAR1,
PPBP, SCN10A, GJA5, GDAP1, GALR2, TMEM237, GSTT4, CFAP97D1, CCDC9B, SLC39A14, MARK2, ABCA8, PROX2, H1-8, CMTM4, PARP3, TMEM244, H2AC21, CREB3L3, NPIPB8, KLHL1, SCRT1, GCM1, CELA3B, KASH5,
SPTBN4, GPR17, MORN3, LAMB4, MUC13, BDKRB1, CCDC187, HDGFL3, KCNJ9, PCDHB11, WNT7A, PAGE4, EPGN, C1orf232, OR5B2, TBC1D26, ERVV-2, FGF21, TAT, SLC39A5, PPP1R13B, MKRN3, TMC5, HLX, NCR2,
MEAF6, LRIG2, MSANTD4, HGD, MTCH2, TMPRSS13, TEX26, GRAPL, VXN, DEFB135, ABAT, SIM1, KLRF1, QRFP, NT5DC4, RHOJ, MSANTD1, CHRM2, GOLGA6D, TMEM168, CASQ1, ROPN1L, NELFCD, ZNF737, UNC13C,
GOLGA8K, CST5, OPN5, FAM149A, SCN2B
